Organism: Homo sapiens
Source: Harmonizome dataset Carcinogenome Chemical Perturbation Carcinogenicity Signatures
Set type: small molecule perturbation
Association: gene-small molecule perturbation associations by differential expression of gene following small molecule perturbation
Measurement: gene expression by L1000 assay

Increased expression (27):
PPARG, ST3GAL5, CYCS, CARMIL1, INPP4B, CCNF, NPDC1, ADGRG1, UBQLN2, PEX11A, TEX10, ZNF589, LYN, BTK, DDX42, PLIN1, NOTCH1, TAX1BP1, EGR1, ITIH5, ADIPOQ, HLA-DRA, H2BC12, ALOX15B, EDEM1,
PPP1R14D, GSTZ1

Decreased expression (22):
- ZNF586 (zinc finger protein 586)
- HSD17B11 (hydroxysteroid 17-beta dehydrogenase 11)
- IARS2 (isoleucyl-tRNA synthetase 2, mitochondrial)
- OXA1L (OXA1L mitochondrial inner membrane insertase)
- NGRN (neugrin, neurite outgrowth associated)
- WASHC4 (WASH complex subunit 4)
- GNAS (GNAS complex locus)
- VAT1 (vesicle amine transport 1)
- ZMIZ1 (zinc finger MIZ-type containing 1)
- UGDH (UDP-glucose 6-dehydrogenase)
- PRPF4 (pre-mRNA splicing tri-snRNP complex factor PRPF4)
- ADI1 (acireductone dioxygenase 1)
- C2CD5 (C2 calcium dependent domain containing 5)
- HSPA8 (heat shock protein family A (Hsp70) member 8)
- IDH1 (isocitrate dehydrogenase (NADP(+)) 1)
- TXNRD1 (thioredoxin reductase 1)
- EIF5 (eukaryotic translation initiation factor 5)
- ICAM3 (intercellular adhesion molecule 3)
- NAA16 (N-alpha-acetyltransferase 16, NatA auxiliary subunit)
- SPG21 (SPG21 abhydrolase domain containing, maspardin)
- MTERF3 (mitochondrial transcription termination factor 3)
- SOAT2 (sterol O-acyltransferase 2)

Gene list: CRCGN014_HEPG2_3H:C12
geranyl acetate 39.6 um perturbation at 3 h in HEPG2 (Carcinogenome)
